Organism: Homo sapiens
Source: Harmonizome dataset Tahoe Therapeutics Tahoe 100M Perturbation Atlas
Set type: drug perturbation
Association: gene-drug perturbation associations by differential expression of gene following drug perturbation
Measurement: gene expression by RNA-seq

Increased expression (100):
- RPS6 (ribosomal protein S6)
- POLR2A (RNA polymerase II subunit A)
- EXT1 (exostosin glycosyltransferase 1)
- ARL6IP1 (ARL6 interacting reticulophagy regulator 1)
- ASPH (aspartate beta-hydroxylase)
- AKAP12 (A-kinase anchoring protein 12)
- TLN1 (talin 1)
- PABPC1 (poly(A) binding protein cytoplasmic 1)
- TPM3 (tropomyosin 3)
- MYH9 (myosin heavy chain 9)
- HSP90AB1 (heat shock protein 90 alpha family class B member 1)
- SLIT2 (slit guidance ligand 2)
- NPM1 (nucleophosmin 1)
- PRRC2C (proline rich coiled-coil 2C)
- RND3 (Rho family GTPase 3)
- HSP90B1 (heat shock protein 90 beta family member 1)
- ASAP1 (ArfGAP with SH3 domain, ankyrin repeat and PH domain 1)
- DST (dystonin)
- YBX1 (Y-box binding protein 1)
- EIF4G2 (eukaryotic translation initiation factor 4 gamma 2)
- HSP90AA1 (heat shock protein 90 alpha family class A member 1)
- PRRC2B (proline rich coiled-coil 2B)
- KTN1 (kinectin 1)
- RPS2 (ribosomal protein S2)
- NEDD4L (NEDD4 like E3 ubiquitin protein ligase)
- DIAPH3 (diaphanous related formin 3)
- MKI67 (marker of proliferation Ki-67)
- LAMC1 (laminin subunit gamma 1)
- RIGI (RNA sensor RIG-I)
- CAVIN1 (caveolae associated protein 1)
- NAV2 (neuron navigator 2)
- CD44 (CD44 molecule (IN blood group))
- RPS8 (ribosomal protein S8)
- NALF1 (NALCN channel auxiliary factor 1)
- ZC3HAV1 (zinc finger CCCH-type containing, antiviral 1)
- MAP1B (microtubule associated protein 1B)
- RUNX1 (RUNX family transcription factor 1)
- PRPF40A (pre-mRNA processing factor 40A)
- TPX2 (TPX2 microtubule nucleation factor)
- MAP1LC3B (microtubule associated protein 1 light chain 3 beta)
- CEMIP2 (cell migration inducing hyaluronidase 2)
- DCBLD2 (discoidin, CUB and LCCL domain containing 2)
- DTNA (dystrobrevin alpha)
- NAP1L1 (nucleosome assembly protein 1 like 1)
- SOX4 (SRY-box transcription factor 4)
- PLOD2 (procollagen-lysine,2-oxoglutarate 5-dioxygenase 2)
- LMNA (lamin A/C)
- PDIA3 (protein disulfide isomerase family A member 3)
- DNAJA1 (DnaJ heat shock protein family (Hsp40) member A1)
- SMURF2 (SMAD specific E3 ubiquitin protein ligase 2)
- HNRNPC (heterogeneous nuclear ribonucleoprotein C)
- ETS1 (ETS proto-oncogene 1, transcription factor)
- HSPH1 (heat shock protein family H (Hsp110) member 1)
- JARID2 (jumonji and AT-rich interaction domain containing 2)
- PPP1R15A (protein phosphatase 1 regulatory subunit 15A)
- ANXA1 (annexin A1)
- MBNL1 (muscleblind like splicing regulator 1)
- YBX3 (Y-box binding protein 3)
- ENAH (ENAH actin regulator)
- OAS3 (2'-5'-oligoadenylate synthetase 3)
- COL3A1 (collagen type III alpha 1 chain)
- YWHAZ (tyrosine 3-monooxygenase/tryptophan 5-monooxygenase activation protein zeta)
- FUS (FUS DNA/RNA binding protein)
- CREBBP (CREB binding lysine acetyltransferase)
- SET (SET nuclear proto-oncogene)
- TLE4 (TLE family member 4, transcriptional corepressor)
- HSPA8 (heat shock protein family A (Hsp70) member 8)
- MSN (moesin)
- HIVEP2 (HIVEP zinc finger 2)
- ZSWIM6 (zinc finger SWIM-type containing 6)
- HSPD1 (heat shock protein family D (Hsp60) member 1)
- NSUN6 (NOP2/Sun RNA methyltransferase 6)
- EPB41L2 (erythrocyte membrane protein band 4.1 like 2)
- SMC4 (structural maintenance of chromosomes 4)
- CANX (calnexin)
- BPTF (bromodomain PHD finger transcription factor)
- PARP14 (poly(ADP-ribose) polymerase family member 14)
- MAP4K4 (mitogen-activated protein kinase kinase kinase kinase 4)
- EPHA4 (EPH receptor A4)
- FOSB (FosB proto-oncogene, AP-1 transcription factor subunit)
- TAX1BP1 (Tax1 binding protein 1)
- TIMP2 (TIMP metallopeptidase inhibitor 2)
- PUM1 (pumilio RNA binding family member 1)
- EIF4G3 (eukaryotic translation initiation factor 4 gamma 3)
- HMGN2 (high mobility group nucleosomal binding domain 2)
- RNF213 (ring finger protein 213)
- APLP2 (amyloid beta precursor like protein 2)
- FAM107B (family with sequence similarity 107 member B)
- AHNAK (AHNAK nucleoprotein)
- KPNA4 (karyopherin subunit alpha 4)
- C6orf62 (chromosome 6 open reading frame 62)
- TOP2A (DNA topoisomerase II alpha)
- FLNA (filamin A)
- FOXC1 (forkhead box C1)
- GNAS (GNAS complex locus)
- NASP (nuclear autoantigenic sperm protein)
- RPS12 (ribosomal protein S12)
- UACA (uveal autoantigen with coiled-coil domains and ankyrin repeats)
- PCDH17 (protocadherin 17)
- PIK3R3 (phosphoinositide-3-kinase regulatory subunit 3)

Decreased expression (100):
SERPINE1, FTL, HLA-B, MT2A, GAPDH, F3, LDHA, NDRG1, UGCG, CCNL1, CXCL8, LOC112694756, ADM, FN1, MT1X, SOD2, B2M, FOSL1, SEC61A1, GADD45A, ATP13A3, SQSTM1, PGK1, ENO1, ANKRD10,
P4HB, B4GALT5, ARF4, NUP58, MARCKS, KRT7, CCBE1, UBA6, PLIN2, UBC, MARCHF6, NAMPT, TSC22D2, TXNRD1, KLF7, PTX3, HILPDA, HNRNPH1, ZEB2, SULF1, PHLDA2, ATAD2, HLA-A, POTEF, TMSB10,
SLC12A8, ARFGEF2, CTSD, NFKBIZ, TPM1, RHOBTB3, UPP1, MSANTD3, DLG1, NXN, TFG, DEK, SPAG9, TMEM41B, RICTOR, SBF2, HIF1A, XPO6, H1-0, ADARB1, S100A6, RBL1, RAPH1, POSTN, SLC2A3,
RHEB, ZNF292, BARD1, PTBP2, PFN1, GRAMD2B, UFM1, UPF3B, CENPP, BASP1, AKT3, RAP1B, EPS8, COPB1, CXCL3, DRAM1, CAPZA1, GMPS, RLIM, PPDPF, VGLL3, CSE1L, SAMD12, TAGLN2, INSIG2

Gene list: Idarubicin (hydrochloride)_J82
Idarubicin (hydrochloride) perturbation in J82 cell line (Tahoe Therapeutics)
